LJP008 A549 24H-azacitidine-0.37
Homo sapiens, Enrichr library LINCS L1000 Chem Pert

Set type: genes differentially expressed after treatment with a drug or compound
Resource: https://clue.io/

Up-regulated or higher (20):
- ATF5 (activating transcription factor 5)
- IARS1 (isoleucyl-tRNA synthetase 1)
- AKR1C2 (aldo-keto reductase family 1 member C2)
- PCK2 (phosphoenolpyruvate carboxykinase 2, mitochondrial)
- ASNS (asparagine synthetase (glutamine-hydrolyzing))
- YARS1 (tyrosyl-tRNA synthetase 1)
- CHRDL1 (chordin like 1)
- SLC7A1 (solute carrier family 7 member 1)
- SCGB1A1 (secretoglobin family 1A member 1)
- PHGDH (phosphoglycerate dehydrogenase)
- AKR1C1 (aldo-keto reductase family 1 member C1)
- PYCR1 (pyrroline-5-carboxylate reductase 1)
- CBS (cystathionine beta-synthase)
- NPY (neuropeptide Y)
- PSAT1 (phosphoserine aminotransferase 1)
- DDX10 (DEAD-box helicase 10)
- TSC22D3 (TSC22 domain family member 3)
- TARS1 (threonyl-tRNA synthetase 1)
- GNAS (GNAS complex locus)
- RTN1 (reticulon 1)

Down-regulated or lower (7):
FABP7, F2RL1, CCL2, PLAT, RNF128, HACD3, IL17RB
